# propylthiouracil

Organism: Homo sapiens
Source: DSigDB
Evidence: expression signature from Connectivity Map microarrays

Down in HL60 cells (2):
LINC00273, SLC16A3

Down in MCF7 cells (1):
- AP1S1 (adaptor related protein complex 1 subunit sigma 1)

Up in MCF7 cells (7):
- ATM (ATM serine/threonine kinase)
- LOC613037
- NPIPB11 (nuclear pore complex interacting protein family member B11)
- NPIPB3 (nuclear pore complex interacting protein family member B3)
- NPIPB4 (nuclear pore complex interacting protein family member B4)
- NPIPB5 (nuclear pore complex interacting protein family member B5)
- TRMT2B (tRNA methyltransferase 2B)

Down in PC3 cells (40):
- SPAG8 (sperm associated antigen 8)
- LILRB2 (leukocyte immunoglobulin like receptor B2)
- SLC11A1 (solute carrier family 11 member 1)
- TNP1 (transition protein 1)
- MAGI2 (membrane associated guanylate kinase, WW and PDZ domain containing 2)
- HOXD10 (homeobox D10)
- ABO (ABO, alpha 1-3-N-acetylgalactosaminyltransferase and alpha 1-3-galactosyltransferase)
- PHF2 (PHD finger protein 2)
- RARB (retinoic acid receptor beta)
- ZC3H7B (zinc finger CCCH-type containing 7B)
- POLH (DNA polymerase eta)
- NAG18
- SNHG3 (small nucleolar RNA host gene 3)
- FRMD4B (FERM domain containing 4B)
- ZNF440 (zinc finger protein 440)
- PBRM1 (polybromo 1)
- CEACAM7 (CEA cell adhesion molecule 7)
- RCC1 (regulator of chromosome condensation 1)
- PDLIM5 (PDZ and LIM domain 5)
- FLT3LG (fms related receptor tyrosine kinase 3 ligand)
- IL2 (interleukin 2)
- HMGB1P17 (high mobility group box 1 pseudogene 17)
- SLC35E3 (solute carrier family 35 member E3)
- PTGER3 (prostaglandin E receptor 3)
- PKD2L2 (polycystin 2 like 2, transient receptor potential cation channel)
- CCL5 (C-C motif chemokine ligand 5)
- PPP4R3A (protein phosphatase 4 regulatory subunit 3A)
- PRB1 (proline rich protein BstNI subfamily 1)
- SNORA73A (small nucleolar RNA, H/ACA box 73A)
- ADRA1D (adrenoceptor alpha 1D)
- XYLB (xylulokinase)
- PBOV1 (prostate and breast cancer overexpressed 1)
- FGF8 (fibroblast growth factor 8)
- SSX1 (SSX family member 1)
- FCGR2B (Fc gamma receptor IIb)
- ALDOAP2 (ALDOA pseudogene 2)
- TJP3 (tight junction protein 3)
- DMP1 (dentin matrix acidic phosphoprotein 1)
- LOC57399
- GRM8 (glutamate metabotropic receptor 8)
